Gene list: palmatine-2795
Species: Homo sapiens
Database: Harmonizome dataset CMAP Signatures of Differentially Expressed Genes for Small Molecules
Set type: small molecule perturbation
Association: gene-small molecule associations by differential expression of gene following small molecule perturbation
Measurement: gene expression by microarray

Increased expression (100):
- CLDN1 (claudin 1)
- TRA (T cell receptor alpha locus)
- ALOX5 (arachidonate 5-lipoxygenase)
- OGFRL1 (opioid growth factor receptor like 1)
- ZYX (zyxin)
- SLC48A1 (solute carrier family 48 member 1)
- LMF2 (lipase maturation factor 2)
- DLK2 (delta like non-canonical Notch ligand 2)
- SEMA4A (semaphorin 4A)
- ASIC3 (acid sensing ion channel subunit 3)
- METTL16 (methyltransferase 16, RNA N6-adenosine)
- ITGB6 (integrin subunit beta 6)
- CHRNA3 (cholinergic receptor nicotinic alpha 3 subunit)
- MEAK7 (MTOR associated protein MEAK7)
- SPINK5 (serine peptidase inhibitor Kazal type 5)
- NUPR1 (nuclear protein 1, transcriptional regulator)
- PML (PML nuclear body scaffold)
- RYR1 (ryanodine receptor 1)
- TBC1D2 (TBC1 domain family member 2)
- MKNK2 (MAPK interacting serine/threonine kinase 2)
- EVA1B (eva-1 homolog B)
- KCTD17 (potassium channel tetramerization domain containing 17)
- DNPEP (aspartyl aminopeptidase)
- EGFL7 (EGF like domain multiple 7)
- SAG (S-antigen visual arrestin)
- ZNF304 (zinc finger protein 304)
- PLA2G4C (phospholipase A2 group IVC)
- OGA (O-GlcNAcase)
- GK (glycerol kinase)
- ZFP36L2 (ZFP36 like 2 zinc finger CCCH-type)
- SPRR1B (small proline rich protein 1B)
- MMP3 (matrix metallopeptidase 3)
- RAB6B (RAB6B, member RAS oncogene family)
- PLEKHA2 (pleckstrin homology domain containing A2)
- DTX2 (deltex E3 ubiquitin ligase 2)
- ERP44 (endoplasmic reticulum protein 44)
- WDFY3 (WD repeat and FYVE domain containing 3)
- SIGLEC8 (sialic acid binding Ig like lectin 8)
- PTMS (parathymosin)
- ITGA10 (integrin subunit alpha 10)
- ALG12 (ALG12 alpha-1,6-mannosyltransferase)
- MIR9-1HG (MIR9-1 host gene)
- GNG7 (G protein subunit gamma 7)
- RAB3IL1 (RAB3A interacting protein like 1)
- NF1 (neurofibromin 1)
- LMNA (lamin A/C)
- NEDD4L (NEDD4 like E3 ubiquitin protein ligase)
- XIAP (X-linked inhibitor of apoptosis)
- EMC1 (ER membrane protein complex subunit 1)
- TRAK1 (trafficking kinesin protein 1)
- CNTNAP2 (contactin associated protein 2)
- PPIL2 (peptidylprolyl isomerase like 2)
- IFNW1 (interferon omega 1)
- BCO1 (beta-carotene oxygenase 1)
- DPYSL4 (dihydropyrimidinase like 4)
- GYG2 (glycogenin 2)
- EMILIN2 (elastin microfibril interfacer 2)
- ZNF236 (zinc finger protein 236)
- RPAP1 (RNA polymerase II associated protein 1)
- KLRG1 (killer cell lectin like receptor G1)
- NUDT7 (nudix hydrolase 7)
- FMO5 (flavin containing dimethylaniline monoxygenase 5)
- LIMCH1 (LIM and calponin homology domains 1)
- CCNK (cyclin K)
- PLAUR (plasminogen activator, urokinase receptor)
- CACNA2D1 (calcium voltage-gated channel auxiliary subunit alpha2delta 1)
- GRK5 (G protein-coupled receptor kinase 5)
- CABIN1 (calcineurin binding protein 1)
- HIGD2A (HIG1 hypoxia inducible domain family member 2A)
- PTGER3 (prostaglandin E receptor 3)
- DOC2A (double C2 domain alpha)
- ACVR1B (activin A receptor type 1B)
- HGF (hepatocyte growth factor)
- IQCC (IQ motif containing C)
- FUZ (fuzzy planar cell polarity protein)
- RNF19B (ring finger protein 19B)
- NOP16 (NOP16 nucleolar protein)
- UBXN6 (UBX domain protein 6)
- ADH7 (alcohol dehydrogenase 7 (class IV), mu or sigma polypeptide)
- MYO1F (myosin IF)
- BTBD8 (BTB domain containing 8)
- CLN3 (CLN3 lysosomal/endosomal transmembrane protein, battenin)
- THBS3 (thrombospondin 3)
- APOE (apolipoprotein E)
- ARVCF (ARVCF delta catenin family member)
- LIN7B (lin-7 cell polarity scaffold B)
- ADAM22 (ADAM metallopeptidase domain 22)
- CAV2 (caveolin 2)
- NSD3 (nuclear receptor binding SET domain protein 3)
- RARA (retinoic acid receptor alpha)
- PAPPA (pappalysin 1)
- ARHGAP33 (Rho GTPase activating protein 33)
- RB1 (RB transcriptional corepressor 1)
- PLCG2 (phospholipase C gamma 2)
- STX7 (syntaxin 7)
- BMP5 (bone morphogenetic protein 5)
- NAB2 (NGFI-A binding protein 2)
- KCNQ3 (potassium voltage-gated channel subfamily Q member 3)
- HIPK3 (homeodomain interacting protein kinase 3)
- SMC4 (structural maintenance of chromosomes 4)

Decreased expression (97):
SLC2A8, LY6D, LMO2, THRB, NXPE3, BCAS1, TRIP10, PCOTH, GABRB2, NAV2, ENTREP1, HYAL1, SMIM14, POLH, H1-3, HOXC8, SLPI, PLCB3, LRRC37A2, GFPT2, PLD2, LRRC23, H1-4, RGP1, JUNB,
TTC23, GNAZ, AMT, AHDC1, HPS6, GFI1, PITPNM1, PLEKHB1, TNFSF13, PLA2G3, MINDY1, SLC20A2, GRTP1, TLN1, GALNT12, USB1, NFKBIL1, FCHO1, SPON2, GRWD1, TCP10L3, MRPL41, TRPV6, PTPRU, TBL1Y,
TMEM45A, PTDSS2, DGKE, WDR91, KCTD7, TOR4A, H2AC14, ZNF862, TMC7, C1QTNF3, BTF3P12, CLCN6, PLD3, SENP7, ZNF428, CLEC16A, NOL12, APOD, ADCY7, WDR25, LY6G6C, EHMT1, H3C6, ZCWPW1, CAPN15,
MRPS18C, ASB6, RGS19, TUBA3C, ABLIM3, MINDY3, NHERF2, DUSP2, MICAL1, DNAL4, GSTT4, OSGIN1, SKIC2, TRAPPC14, CISH, ODAD2, ZMAT5, HERC6, KCNK12, ZBTB22, C19orf73, NACA2
